# RELA (DataSet_01_30)

Organism: Homo sapiens
Source: KnockTF
Method: differential expression after knockdown or knockout of a transcription factor or cofactor; direction is not given

Most changed genes, in the source's order (500):
CCL20, CXCL2, MMP10, KRT19, TNFAIP3, SOX3, TNFRSF9, MMP12, EFNA1, THBS1, DKK1, CEL, SEMG1, MECOM, ESM1, GPLD1, CRYAB, PTX3, NEDD9, ANP32D, UTS2, HRC, SMPX, CD44, SLC30A3,
ECEL1, MMP15, KLF8, COL7A1, EPB41, ZNF135, CD83, MYBPC2, THPO, IRS2, TFDP3, ENPEP, TFPI2, B3GALNT1, IER3, MSR1, TTYH1, RELA, SNCAIP, BICD1, ADH1B, JAK2, ST8SIA1, IL4R, CXCL1,
ITGA7, FLT3LG, TP53I11, CES1P1, UGT2B4, CEACAM5, ALDH1A3, CCL2, GAB2, DKK2, DST, PTPRZ1, TKTL1, GRIK2, CPLX2, ASGR1, KLRB1, PBOV1, SCARF1, ATP8A2, LIF, SIL1, PDLIM4, NDRG4, CCL25,
SOCS2, CTSF, IRS4, SLC13A1, SFTPB, TAT, HNF1B, EMP1, ITPR3, LY75, ENPP2, LSP1, BTF3P11, SLC16A7, NEFM, NAIP, HMGCS2, PYGB, H1-2, SLC12A1, KRT12, NGFR, SLC24A1, MME, MUC4,
CCDC68, MGAT3, CD7, CD6, CDH10, CDKN1C, ITM2A, BHMT2, SLC6A9, RTN1, TRHDE, EYA2, RELB, EDDM3A, ADGRB2, PRR16, SCN3B, FOLR3, SOX30, CXCL10, CD69, HAPLN2, ANG, RAG1, GJA8,
KIF13A, DUSP4, KLRF1, GLIPR1, TMEM59L, APOE, B3GALT4, GNMT, PDE6B, MMP13, UNC5C, SORBS1, LTBP3, SRPX2, KLRC4, MAFB, C1QA, FAT2, CAMK1D, A2M, F11, LILRA2, FSCN2, BDKRB2, GRIA3,
KCNQ1DN, SLC16A4, DRD1, KCNK3, UGT2B17, ITGB4, HYAL1, HRK, SULT1C2, KCNH1, CORIN, KCNK15, KERA, NFKBIA, ZNF287, ADAMDEC1, H2BC9, OPTN, CD160, MMP28, SREBF1, NHLH2, NAB1, DPF1, MATN1,
SERPING1, CLDN7, CDKN1A, TXNIP, HP1BP3, SLC4A1, NPHP1, JCHAIN, LAMC2, SCUBE2, KCNAB1, CA6, PTPRB, HLA-DQB1, ZNF83, NCF2, MTMR11, KCNN4, PPBP, SERPINB2, PPEF1, MST1R, H4C13, SELENBP1, FGF9,
CLEC2B, RGS11, NR5A1, BTC, KCNK12, PLAAT3, BCL2L11, CAV3, MYOF, LTB4R2, NRXN3, SERPINA6, CRMP1, IL1R1, CNNM4, TBL1X, RARRES1, NPAS1, ADAM11, CXXC4, PRG4, F3, LGSN, PTPN7, TRAF5,
EFNB2, PLCE1, MAFF, CIITA, MSMB, CHIT1, OXT, PDGFRB, H2BC12, RPL38, F10, KCNG1, CYP19A1, MS4A4A, CDK2AP2, RBP1, CA3, SELENOP, LHX2, RRP9, INE1, CXCR4, AKR1C3, ELAVL2, PDE6H,
RGS6, PTK6, EPHA3, AGTR2, PTPRG, CALY, GGTLC2, PCYT1B, INSIG1, SLCO2B1, IL27RA, MEFV, SLC22A7, RET, HOOK2, TUBA8, FXYD1, SLC2A4, PHF11, KLF2, KCNJ15, PTGS2, CCT8L2, SLC27A5, NR2E1,
BAMBI, PRKCB, SYNGR3, ACR, NPR1, PPP1R1A, GABBR1, IL2RA, OCA2, NPY1R, COL1A2, USH2A, OTOR, SLC22A17, NOL4, RAPSN, ITGAV, ACHE, CX3CR1, CSF2, CNGA3, SEMG2, MPO, CRABP1, SLC4A8,
NCR2, HSPA2, CST6, ZIC3, PNLIPRP1, ADAMTS1, GAS6, ZNF157, SGTA, C1RL, TAPBP, SCN9A, DGKI, GAD1, FRS2, NNT, APOL2, NKX3-2, CD163, FBN1, TEX13B, PLXNB3, PDPN, SPRR2B, PRM2,
SH3BGR, CTNNBIP1, H4C5, PBLD, H2BC5, H2BC14, POU2F3, BMX, SLC12A5, NFKB2, AADAC, MVP, COL3A1, IL17A, ELANE, EBF2, ITPKB, LMO2, RARG, THBS2, H2AC6, CKM, EMP3, GLP1R, QPRT,
SLC24A3, PLIN1, DLGAP2, TSPAN12, AKR1C1, CPNE6, COL4A1, GK, LRRN2, RGS7, CDH7, ABLIM1, ECM2, GUCA2A, TFAP2C, BLK, SLC5A7, SLC1A1, FLT1, GEMIN4, PRSS23, RALGPS1, EFNA2, IL3, CXCL3,
GPR171, CXCL5, TRIP11, ICA1, BCAS1, MPPED1, APOL3, PCSK2, CDA, ZPBP, CCL8, GAL3ST1, PDHA1, CDH4, PLA2G4C, DCLK1, CNGB3, CYP4B1, SST, ODF2, KLF7, ENO2, SI, LIPE, ST8SIA2,
HDAC9, H2BC6, ZNF76, GBP2, CALML5, AKTIP, SLC8A1, MYOT, H2AC4, TBXT, TACSTD2, ID4, GADD45B, TCL1B, C3AR1, HTR2B, ZNRD2, KCNN2, ABCB11, ADGRL4, MAPKAPK3, ADAM8, CRYGA, ARHGEF7, ASCL2,
ZNF185, DDB2, HIGD1B, TBX19, PURG, SSTR1, ACTA2, LPL, PCDHA10, AGRP, LAPTM5, MICB, JAM2, RBPJ, IDH1, RAC2, GRIK3, ADGRB3, ESR2, TGFB1I1, HBP1, PLA2R1, P2RX3, AVPR2, EPCIP,
RNF24, ABCB4, HSPH1, CACNG5, CST7, NT5M, ADAM28, HIC1, GALR1, ATP2A1, INPP4B, PDE4A, SOX21, RUVBL1, BCL9, JUNB, PPFIA2, ACSL5, TCF7, HAAO, PTPRR, VCAM1, MVD, IL18RAP, HOXA1,
DEPP1, PRMT5, ANGPTL3, EBP, PSAT1, BTNL2, WNT5A, DKKL1, NTSR1, HIF3A, IL15RA, KRT75, CABP5, DLEU2L, APBA2, POLR3D, ANOS1, FCGRT, NR2E3, HPSE, RHO, SCG2, CRYAA, HLA-DRA, CBLN1
